MD-041
Homo sapiens, Enrichr library LINCS L1000 Chem Pert Consensus Sigs

Set type: genes differentially expressed after treatment with a drug or compound
Resource: https://maayanlab.cloud/sigcom-lincs/#/Download

Up-regulated or higher (238):
ADIRF HSPE1 ZNF331 PLBD1 BCHE MSX1 C1QA SMIM7 SCGB2A1 FCGRT DNAJC2 MLLT11 SERPINA1 ATF3 TENM1 MRPL18 LYPD1 SIK1 PCOLCE NAA16 CXCL13 PFDN4 TSPYL2 CHI3L1 S100A10
SCN3A UGDH HSPB8 CD14 GADD45B HSP90AA1 HERPUD1 PTPN2 DNAJB1 ERP29 SFTPA2 SEC61B SLPI NELL2 SMAP1 TPD52L2 CFAP20 EIF4A3 FRZB JUNB ZNF473 BGN CFB MMADHC ADA2
SLC7A7 MT1M HSPD1 ATP6V0B DNAJA1 COQ10B ROBO1 GADD45A FCGR2C BCAS2 UFC1 NEFM BUD31 RGS2 TOMM20 CYP4B1 DLX2 RNASET2 TCP1 ANXA2 DDIT4 GLUL PPP1R15A ZBTB11 ELANE
GAB2 SERPING1 CSRP1 AQP3 HSP90AB1 OLR1 FUS RSL1D1 KRT6B MS4A6A KRT6A CCT2 RBBP8 ICOS FCGR2B ABCG2 RSRC2 TXNL4B HSPA1A DDIT3 GAL KRT5 ESR1 HSPB1 XBP1
TXNDC9 BAG2 FMOD USP7 HSD17B6 OLFML3 CD200 ZNF165 IFRD1 SRSF7 CDKN1A SEC61G SDC2 GPM6B EIF5 HSPH1 IFI30 RGS4 HSPA5 FABP5 CDC25A CYCS BCAT1 HLA-DQA1 ODC1
CDH2 CLIC1 ABCC4 ZC3HAV1 CHI3L2 PELI1 HMGCS1 DUSP2 EDN3 RNASE6 CD163 ARC RBM34 SSB EIF3H PTGES3 NEU1 HMOX1 SUMO3 ZNF44 MXD1 PEG3 TWIST1 PMAIP1 C4BPA
CSNK2B FHL2 DOK5 MAFB SFPQ CRYAB GABPB1 COL2A1 CLDN10 EIF5A SLC3A2 CD4 PIR HSPA6 TXNL1 TENT5A CCDC59 SFTPD INHBE ID3 NXF1 EIF3F PRDX4 EIF1 IER5
CDC20 RAI2 TENT5C PCDH9 SERPINF1 FKBP11 EXOSC8 RAE1 DNTT FOSB PSMA7 ME1 TPRKB FASTKD5 BRD2 MICB CACYBP S100A9 SAT1 FOS RANBP9 ZNF423 BAMBI APOC1 SORBS3
SFRP4 KLF4 BAG3 NR4A2 JUN BTG3 RABGGTB DUSP1 C1QB ING3 DNAJB4 HSP90B1 RBBP6 OSER1 FTH1 JMJD6 ID1 AKAP8 BEX1 CHORDC1 HBD DYNLL1 FGL2 FZD10 TEX10
TRIM36 NPM1 SERPINH1 DNTTIP2 CKS2 HSPA8 DNAJB9 CBR3 AEBP1 TRA2B RNF138 CLU ATF4

Down-regulated or lower (248):
NRN1 UGT2B15 ACP6 TMEM184B PIK3CB PPP3CA LDLRAP1 METTL17 KANK1 PORCN TMEM123 SMAD1 ACO1 AUTS2 SVIL LGALS3BP HSPG2 PLAT BLCAP CHSY1 MRTFB MBP FABP4 PXDN VNN1
KPNA6 RASSF2 PEX11B CCNF ANKRD27 B4GAT1 PIK3R1 WDTC1 LPIN1 HMG20B BCL2A1 SLC11A2 PCYOX1L ADGRG6 XPNPEP1 BIK FOXN3 OLFM4 MYBL1 SIRPA TMEM223 EFR3A ACSL1 F3 IMP3
IPO13 ADO NUP85 STUB1 EPB41L4B ARHGAP29 CD82 LRIG1 TMEM165 APOLD1 ALCAM ARHGEF40 CCL20 NFKBIA DDB2 SERPINB5 UGT2B17 BTBD3 AKR1C3 DAAM1 COG2 ORAI3 PLPP2 VGLL4 SORL1
ATXN1 KLHL2 COQ8A RERE CTBP2 ZBTB16 MARCKSL1 ABHD2 TGFBR3 UGT2B28 SLC16A6 ICMT SOX9 GPD1L INPP5A TMEM63A REG3A SEPHS1 DIP2C SPINK4 ZMAT3 SHTN1 GOLGA8A LRBA MME
PEG10 PACSIN2 PFKFB3 MSL1 WASHC4 INPP4B HIP1R TMEM164 PIK3C2B GREM1 GPR137B ADRB2 MYRF RPS6KA1 FNDC3B PLAAT3 OXLD1 TCN1 HOPX LGALS4 RBM47 SLC35E2B SOX4 PIP PLIN1
FAM131A ZCCHC24 PRSS3 HMGCS2 SULT1C2 MGLL NPY ADCY9 RNF128 PRKAR2B ADIPOQ FOXK2 B4GALT5 SREBF1 SMAD3 CA2 WBP1L TNS3 ERGIC2 GATM OLFML2A TSKU CCL17 KIAA0930 RRAGA
DUOX2 ERAP1 DUSP4 ZBTB18 RTN2 MMD PDP1 LGALS1 SLC12A2 SPTSSA TKTL1 ACKR3 PALLD SFRP1 PCNA ADD3 TFF3 PYGB ZNF318 NRIP1 SYNM NIT1 MLPH NACC2 GALNT6
IRS1 GDF15 CDK19 PRKAR1A MLXIP TBC1D16 ARHGAP32 PLEKHB1 GALC MB ABL1 CDC25B FST CST7 BIRC3 ENO2 FCGBP BCR SLC38A10 ITGA6 SDC4 NAV2 ABCA2 MST1 CCNB1
ALDOB MINDY1 TYRP1 TPM2 RGS13 TFF1 ATP2B4 ASPH PRKCD ASB13 TNC RHOBTB3 PRKDC ERBB2 PEX11A CRYBG1 CXCL1 ENPP4 SACM1L SLC2A6 AREG MLEC CA9 CA12 GRAMD4
REG1A CANT1 DCK ABCA1 ALDH2 EREG LPXN LAMP2 DGKZ KIF1B MAN2A1 PDPK1 PRKCA AZGP1 DHTKD1 APMAP NDE1 APOD SRPX EHF AP1G2 PHYH ABLIM1
